Mtorc1 High Low Aml GSE161362 1
Mus musculus, Enrichr library RNAseq Automatic GEO Signatures Mouse

Study: GSE161362
Set type: genes differentially expressed between conditions of a GEO RNA-seq study

Up-regulated or higher (250):
Thyn1, Hells, Coxfa4, S100a4, Rcc1l, Cst3, Adprs, Ms4a6c, Pdia5, Ass1, Parp1, Tpd52, Myo19, Lhfpl2, Pola2, Irf5, Pmm2, Nudc, Taf1d, Papss2, Ccnd2, C1qbp, Mrm3, Calr, Sdf2l1,
Mcm4, Rpgrip1, Acp5, Nop56, Nxpe1-ps, Emb, Vkorc1, Prdx1, Tmem258, mt-Co2, Mif, Tspan3, Timm8a1, Pdcd5, mt-Nd5, Phgdh, Ndufa7, Hspe1, Slc38a2, Rasa4, Spp1, Hbb-bs, Exosc2, Fbl, Eno3,
BC055324, Dbi, Dis3, Hddc2, Ash1l, Nutf2-ps1, Slc25a4, Plac8, Dennd1a, Pclaf, Ctsg, Morf4l2, Nsun2, Lat2, Gcsh, Akr1b1, Tgif1, St8sia4, Tmpo, Mpeg1, S100a10, Eif1a, mt-Cytb, Shmt2, Farsb,
Snu13, Gm10177, Gm4202, Gart, F13a1, GM10800, Aopep, Pa2g4, Tra2b, Sirpb1c, Rpl36al, Rplp2, Jrk, Syncrip, F10, Ssx2ip, Rrm2, Timm50, Colec12, mt-Nd4l, Bcl2, Lars2, Ccl9, Pkib, Ppan,
Clec4a1, Rpl37rt, Ercc6l, Dpm3, Npm1, Hnrnpa1, Ssr4, Uck2, Nucleolin, Plpp5, Banf1, Slc25a10, Lrrc59, Mfsd11, Hfe, 2610021A01Rik, Atp5mc1, Cad, Nme2, Cenatac, Ctss, Ndufa5, Trem2, Ms4a3, Atad3a,
Atp6-ps, Cfap298, Pold2, Cep85, Cx3cr1, Cenpt, Aldh1b1, Zfp1008, Nop10, Heatr1, Ifi209, Rbis, Gars1, Urb1, Golt1b, Sod1, Zbed3, Ranbp1, Mt1, Tifab, Clec4n, Mpo, Phb2, Gm29216, Cd302,
Muc13, Ddost, Rps20, Bzw2, Pcna, Nup205, Eif4a1, Gm10123, Lig1, Prdx4, Cd300e, Apex1, Adam9, Dmkn, Ciao2a, mt-Nd3, Cirsr, Ndufaf6, Krtcap2, Dynlt5, Ran, Hspa9, Ms4a4c, Ptma, Bex6,
Clmp, Ptgr3, Rpn1, Hba-a2, Spc24, Naa20, Tor3a, Macroh2a1, Rassf4, Eny2, Set, Cbx3, BC035044, Clec4a3, Ppa1, Cdk4, Scpep1, Txndc5, Pdia4, Prtn3, Tspoap1, Snrpa1, Dtd1, Vps13c, Itm2c,
Irf8, Snrpd1, Mcm6, Snx30, Zfp783, Ifitm2, Sirpb1b, Srm, Ccne1, Pid1, Elane, Focad, Rpl27, Rgs10, Vps50, Ms4a6b, Cfap251, Pld4, Atp5mf, Igsf8, Rpl36, Impdh2, Adsl, Dctpp1, Fbxw4,
Lgals1, Gnl3, Ms4a4a, Ly6e, Fxn, Snrpg, Psat1, Hint1, Ndufb2, Slc29a1, Gm8186, Wdr91, Metrn, Phb1, Tuba1b, Dkc1, Hmgn1, Hspd1, Dek, Cxcl10, Rps27l, Ftsj3, Usp50, Ly86, Mthfd1l

Down-regulated or lower (250):
Gca Mppe1 Klhl6 Gp9 Cd24a Pax8 Actg1 Nlrx1 Wipi1 Pdlim2 Tgm2 Anxa1 Mrtfa Pstpip1 Rap2c Stfa2 AC133103.1 Glipr2 Ngp Dock2 Itgam Ndfip1 Prkd2 Sipa1 Tob1
Rogdi Rnf141 Pira13 Chil5 Dstn Creb3l1 Sh3tc1 Pdcl Crot Sox13 Slc40a1 Cd200r1 Atp11b Eif2s3y Ada Meis1 Lbp Dok2 Pde2a Pnkp Eeig1 Itgb2 Plscr1 Pilrb2 Ralb
Rab3d C3 Pira2 Ncoa4 IL1F9 Tnfrsf13b Ltf Il18rap Arhgap27 Prkab1 Cd37 Erc2 Rac2 Qsox1 AC168977.1 Ampd3 Cfap119 Lime1 Chst12 Sla Cnr2 Trim16 Gpi1 Mrgpra2b Ncf1
Six1 Mylip Ncf4 Flii Abhd5 Il1r2 Bin3 Col4a1 Cd44 Mob3a Lcn2 Cdyl2 Rab4b Orai2 Flot1 Tnfrsf21 Treml6 Il1rn Nceh1 9030619P08Rik Pilrb1 Tmem63a Glrx Ltb4r1 Slc34a1
Kmt5a Narf Mrgpra2a Mcemp1 Padi4 Atp2c1 Chi3l1 Rps6ka1 Wdr1 Fpr2 AI467606 Ceacam1 Stfa3 Prkcz Hdc Laptm4b Slco4a1 Vcl Ccndbp1 Plekha2 Inpp4a Ces1d Foxred2 Tmem40 Ap1g1
Ddx19b Mctp1 Crat Cfp 4930438A08Rik Pygl Acox2 Cyfip2 St3gal5 Rcsd1 Bcan Atosb Smg9 Hgf A530064D06RIK Paqr7 Shisal2b Agpat2 Tnfsf13b Anxa3 Arrb2 Plp2 9830107B12RIK Ets1 Adpgk
Acad11 Vsir Cd33 Nck1 Plin3 Sp140l2 Aldh3b1 Cish Dhrs7 Ly6g5b Ppm1m Cd81 Gtsf1l Septin1 Gsn Micall2 Pi16 Gyg1 Fmo5 Ap5b1 Exoc2 Pnpla1 Enpp5 Zfp715 Nhsl2
Cpne3 Itgb2l Slc7a8 Zfp433 Sp140 Vcam1 Olfm4 I830077J02Rik Sema4a Snx4 Pcmt1 Ffar2 Cebpe Anxa2 Alox5 Gm7972 Tcn2 Atosa Rinl Fcnb Iftap Tst Atp2a3 Arhgef7 Cd99l2
Slc16a3 Tcp11l2 Oas3 Cpne2 R3hdm4 Cnn2 Capn1 Gm15280 Coxfa4l3 Cd177 Kctd21 Olfml2b Ly6a2 Lrrc41 Tpcn2 G6pdx Trp53inp2 Rabif Casp7 Mmp9 Aldh2 Nedd9 Ankrd22 S100a9 Rnf220
Prom1 Ccnd3 Septin5 Igsf6 Clec4a2 Cast Ncf2 Ezr Vps26b Flna Cdc42ep2 Asb8 Pram1 Acp3 Sp9 Ceacam10 Dgat2 Sp110 Treml2 Ndrg3 Scrg1 Plcb2 Rbm18 Ly75 Lrg1
